Organism: Homo sapiens
Source: Enrichr library LINCS L1000 Chem Pert
Set type: genes differentially expressed after treatment with a drug or compound
Resource: https://clue.io/

Up-regulated or higher (39):
GNG5 ANGPT2 CD8B IGF1R CTF1 ZNF839 TM9SF3 GRIK1 ATP9A GRID2 ASRGL1 PTK2B CENPN COPZ2 FEZ2 KCNJ12 ZZEF1 ATN1 HTR3A KCNF1 ADH5 GAR1 MNAT1 PAGR1 BABAM2
CCNB1 LRRC15 MELK GPRASP3 RPIA ENTREP3 GNL3L ATP6V0C CDH3 EHD4 ANK1 ANXA2P1 PARD3 ANXA2P2

Down-regulated or lower (42):
AP1M2, SIRT5, CD81, CEBPE, GFAP, IGFBP2, HLF, DHRS2, CCPG1, COX7C, AFF1, COL8A1, FAM149B1, NALF2, DSCR4, ABCA5, PSMC6, CSNK1A1, CPA2, CLASP2, BHLHE40, TAOK2, LARP1, H3C11, CCL4,
PVRIG, IFT81, ASAP2, NPR1, TFDP1, WDR26, NRSN2, SH3BP5, HHEX, RASGRP2, DPYD, FEZ2, CACNA1I, CIB2, CCDC30, ITIH4, OR10J1

Gene list: CPC006 SW620 6H-np-001236-40.0
